EWSR1 KD human GSE27524 sample 494
Homo sapiens, Enrichr library Gene Perturbations from GEO

Study: GSE27524
Set type: genes differentially expressed after knockdown, knockout, mutation or overexpression of the named gene
Resource: http://www.ncbi.nlm.nih.gov/geo/

Up-regulated or higher (336):
A2M, ABCA8, ACSF2, ADGRL2, ADM, ADRB2, ALDH1A3, ANGPT1, ANKRD13C-DT, ANOS1, ANXA4, AQP1, ARHGAP29, ARID5B, ARMCX1, ARSJ, ASPN, ATF3, ATP2B1, ATP6V1G2, B3GALT2, BACH2, BBOF1, BBOX1, BDNF,
BHLHE40, BMP5, BNC2, BTG1, C1R, CA12, CALCOCO1, CALCRL, CALHM2, CAMK2N1, CAPN6, CCL2, CCN1, CCN2, CCNG2, CCPG1, CDC42EP3, CDH2, CEMIP, CHAC1, CHST2, CLIP3, COL11A1, COL1A2, COL3A1,
COL5A1, COL6A3, COLEC12, CPE, CRABP1, CRABP2, CRELD1, CRISPLD2, CRYAB, CSGALNACT1, CTSF, CTSO, CXCL12, CXCL14, CXCL8, CYBRD1, CYP1B1, CYTL1, DAAM2, DAB2, DACH1, DACT1, DCHS1, DCLK1, DCN,
DDIT4, DENND2A, DKK1, DNAJB9, DNM1, DPYD, DRAM1, DSP, EDN1, EDNRA, EFEMP2, EGR3, EHD3, ENC1, EPAS1, EYA1, F2RL2, FAM110B, FAM114A1, FAP, FAR2, FBN1, FGL2, FHL1, FILIP1L,
FMO1, FOS, FOXC1, FOXO1, FRMD4A, FZD7, GAA, GAP43, GAS2, GATA6, GDF15, GEM, GPC4, GPNMB, GPR37, GPX3, GSDME, GSN, GUCY1A2, H2AC19, H2AC6, H2BC21, HBEGF, HEY1, HMGCL,
HSD17B2, HTRA1, IER3, IFI44L, IFIT3, IFITM1, IGFBP2, IGFBP5, IGFBP7, IGSF3, IL11RA, IL33, INHBE, IRF9, ITGA4, ITGAV, ITPR1, JAM2, JUNB, KCNMB4, KCTD12, KDELR3, KDR, KIF5C, KIFAP3,
KLF3-AS1, KLF5, KLHL24, LARP6, LGALS3, LIMCH1, LINC00312, LITAF, LMCD1, LMO2, LMO4, LOX, LOXL2, LPL, LRP1, LRP10, LRRC17, LTBP1, LUM, MAGED2, MANBA, MAP2, MARK1, MATN2, MEF2C,
MFAP4, MGLL, MGP, MICAL1, MME, MMP10, MMP2, MTUS1, MXD4, MXRA5, MYL5, MYLIP, MYLK, NBL1, NDRG1, NEDD9, NID1, NID2, NLRP1, NMRK1, NNMT, NR3C1, NR4A2, NT5E, NUAK1,
NUPR1, OAS1, OLFML2A, OPTN, ORAI3, OSR2, P4HA2, PAMR1, PCK2, PCTP, PDCD4, PDGFRA, PDGFRB, PDGFRL, PDLIM1, PDLIM2, PDP1, PDZD2, PDZRN3, PHLDA1, PID1, PIM1, PINK1, PLAC1, PLAT,
PLAU, PLCB4, PLK2, PLSCR4, PMP22, PNRC1, POLD4, PPIC, PPP1R3C, PRPH, PRRX2, PRSS23, PTGFR, PTGS2, PTN, PTPRG, PTPRO, PTX3, RAI14, RASL11B, RASL12, RBMS3, RFTN1, RGS16, RGS20,
RGS4, RHOBTB1, RIN2, RNASE4, RND3, ROR2, RPS6KA5, RTN1, S100A10, S100A4, SASH1, SAT1, SCRG1, SDC2, SELENBP1, SELENOP, SEMA3A, SEMA6A, SEMA6D, SERPINE1, SERPINF1, SERPING1, SHFL, SLAMF1, SLC14A1,
SLC17A5, SNAI2, SNED1, SOBP, SORL1, SOSTDC1, SOX9, SPARCL1, SPATA20, SPATA6, SPOCK1, SPRY1, SPRY2, SRPX, STC1, STON1, SULF1, SYNE3, SYNPO, TCIM, TDO2, TENM3, TFAP2B, TFAP2C, TFPI,
TGFB1I1, TGFB2, TGFBI, TGFBR3, THSD7A, TLE1, TMEM100, TMEM45A, TNFAIP3, TNFSF15, TNFSF18, TNFSF4, TNIK, TNS3, TP53I3, TPM1, TRAM2, TRAPPC6A, TRIB3, TRIL, TRIM62, TRPS1, TSPAN5, UBE2H, UBE2L6,
UGCG, UPP1, VCAM1, VCAN, VLDLR, WIPI1, ZCCHC24, ZFHX4, ZFP36, ZIC1, ZNF804A

Down-regulated or lower (264):
NCAPD3 PLK4 GYG2 FANCI POU1F1 BUB1B BRCA1 E2F8 SLC68A1 CCNA2 PTGER3 GMNN CIT CDT1 TROAP PEG3 C7 HJURP CSPG5 BID CHAF1B AUNIP KIF20B FANCA SPC25
POLA2 RBL1 CDCA4 RRM1 SLCO5A1 NCAPD2 DAB1 CNTNAP2 EXOSC9 KIF11 PADI2 ECT2 KIF14 GINS4 RNASEH2A CDC45 RFC3 DSCC1 POLR3K WDR76 CHEK1 MCM5 CCND1 DTL SKA1
ARHGAP19 TTC13 ZSCAN16 EEF1E1 HMMR KIF20A RRM2 CLDN1 CENPI CDC25A MYBL1 CCNF TK1 ORC6 POLD1 SPAG5 DNA2 CENPF CKS1B NPY5R GTSE1 CDC20 RFWD3 AEN PPP1R1A
E2F1 KMO PSRC1 UBE2C LIG1 RHOH AURKB MAD2L1 FIRRM PNP NUSAP1 DGKG EXO1 TAF5 TACC3 DEPDC1 KIF15 CPB2 RFC2 MCM2 TPX2 GINS2 DNAJC9 CHEK2 MYBL2
NEIL3 CDKN3 DTYMK NPY PPAN OSBPL3 HOOK1 TRIP13 CXCR4 CHAF1A TSEN2 NEMP1 KNTC1 GINS1 VRK1 NR0B1 CDCA8 BCL11B CALCB BRCA2 MCM4 KIF2C RAD54L DLG2 C9orf40
CCNB1 TEAD4 ADRB3 PLK1 KIF4A NCAPG ZNF107 HELLS ASPM XPO4 GNA14 UBE2S ENO2 MCM10 KIF22 MKI67 BLM FEN1 FLI1 PKMYT1 POLD3 PLS1 PKP1 LMNB2 XAGE1B
PDSS1 FOXM1 ADRA1D SUV39H1 LOC642846 CENPA ALG8 KIF23 CXADR CDC6 SHCBP1 BARD1 PCDH8 TTLL12 MCM3 RNFT2 POLA1 TIPIN PRIM1 UTS2 CENPN SMC2 CDK1 PRKCB ERCC6L
DSN1 ACOT7 WDHD1 RFC5 DCLRE1B PIMREG THEM6 BIRC5 RMI1 PBK POLE RANGAP1 CHRNA5 CEP72 ENDOG STEAP1 NPY1R RAD51AP1 STIL NCAPG2 BMAL2 CCDC86 GFRA2 ESPL1 PSMC3IP
TTK CEP55 KIFC1 ATAD2 STRA13 POLQ CENPM ADGRG2 DLGAP5 ASF1B CENPU ORC1 RECQL4 IMPA2 KIF18A CLN6 EAF2 MNS1 TEDC2 LMNB1 DDX11 ZBTB16 ZWINT AURKA ABHD3
OIP5 NEK2 SLC5A6 GINS3 NDC80 CENPE PMCH NUDT15 ETS2 MCM7 TFEC POP1 SLC29A1 IFRD2 DKK2 NDC1 DCTPP1 CDCA3 NSD2 SUV39H2 TPSB2 BRIP1 RIBC2 DCLRE1A APOBEC3B
KIF18B POLE2 PASK PARPBP BORA SORD PRC1 NUDT1 ARHGAP11A NCAPH PENK CTPS1 PUS1 MELK
